# CPC001 PC3 24H-leflunomide-10.0

Organism: Homo sapiens
Source: Enrichr library LINCS L1000 Chem Pert
Set type: genes differentially expressed after treatment with a drug or compound
Resource: https://clue.io/

Up-regulated or higher (3):
RAD50, NR0B2, SLC5A6

Down-regulated or lower (4):
- AMDHD2 (amidohydrolase domain containing 2)
- ATF4 (activating transcription factor 4)
- CASP2 (caspase 2)
- DAXX (death domain associated protein)
